Organism: Homo sapiens
Source: Enrichr library RNAseq Automatic GEO Signatures Human
Set type: genes differentially expressed between conditions of a GEO RNA-seq study

Up-regulated or higher (250):
ITGB7, AC021016.7, RPL10AP1, HMGB1P10, AC105399.2, RPS2P6, RP11-415K20.1, AC012005.1, FGF18, AC007969.5, POTEJ, IGLC3, RP11-117N2.2, RPS24P6, MEF2B, RPS2P46, MTND4P12, CTD-2090I13.3, CTD-2184D3.1, RPS15P9, HMGB1P37, NFE2L1, TYMP, RP11-298C3.2, AC005480.1,
RP11-791G16.2, RPL8P2, ACTG1P16, MTND6P4, RP11-355O1.7, RP11-832N8.1, CTC-505O3.1, ELOCP31, RP11-681N23.1, RPL17P20, RP11-846F4.6, RPSAP2, TMSB4XP2, RP5-1097F14.1, RP11-345J13.1, RPL35P5, PPP1R15A, CMYA5, ACTL7A, EEF1A1P34, LRRC75A, RPL4P5, RP11-7F18.1, RPL15P2, CTB-33G10.1,
RP11-448G4.2, RP11-372E1.1, RP11-889L3.1, CTD-2287O16.1, CXCL10, AP000620.1, AC144530.1, PKMP1, HMGB1P24, CTC-451P13.1, MYL6P1, RP11-176H8.3, RP5-1107A17.2, PKMP5, MTCO1P14, AC066692.3, AMH, NHP2P1, AC015977.5, RPS2P5, CTD-2022H16.3, RPL5P1, AP000347.4, RPL6P2, SESN2,
AC010970.2, OTP, RP11-561B11.1, ELOBP1, RPS4XP6, RPS4XP15, RPL6P7, RP11-193H5.7, COL9A2, RP1-40G4P.1, RP11-309P22.1, RP4-631H13.5, LSM3P5, TUBBP10, MTND5P11, RPL7P51, EEF1A1P17, ZFP91-CNTF, SUMO2P1, AC009362.2, RASL11A, MTND4P13, MTCO1P15, RPL41P2, CTD-2061E19.1,
RPS3AP47, MTRNR2L1, RP11-390K5.1, RP11-483K5.2, MTND5P12, CTA-242H14.1, GUCA1B, BTF3P13, ZBTB7A, H3P41, IGLC5, SUB1P1, MTCO3P13, RPS5P3, GADD45A, WASF4P, RP11-1396O13.2, RP11-158O16.1, CALM2P4, IGLL5, RP11-42D20.1, MTCO1P53, MTCO1P12, RP11-152C15.1, RPS26P2,
IRF1, MAFF, EIF5AP2, RPS2, RPL23AP83, MTND6P22, RP11-1012A1.7, IGLC1, AC005017.2, GBP1P1, RPL14P1, RPS8P3, RP1-241P17.4, RPS17P1, RNASET2, NOP53, MTCO3P22, RP11-347H15.5, GNG4, RP11-552O4.2, MTCYBP18, RP1-278E11.3, TNFSF9, RP11-349N19.2, RPS4XP19,
MTRNR2L8, MTCO1P2, RP11-715J22.1, BZW1P1, RPL5P9, CTC-232P5.4, ACTG1P10, CTB-63M22.1, RP11-277B15.1, DOCK8-AS1, RPSAP14, CTD-2410N18.1, LIF, AC090804.1, PSMA6P2, AC069154.4, RP11-507E23.1, RP11-216N21.2, RP11-864N7.2, RP11-570P14.1, ATF4P3, HMGB1P39, RP11-727A23.1, NBPF13P, EIF5AL1,
CHCHD2P8, RPS19P1, RP11-5P22.1, H3P44, RPL13AP25, FTH1P12, PTMAP1, MTRNR2L12, MTND2P13, RPL26P19, GPX1P2, RP11-314A20.1, CHAC1, CTA-85E5.6, PPEF2, RP11-8P13.1, RPL12P35, RP11-51O6.1, ACAP3, SPACA7, RP11-163G10.2, EEF1B2P3, RPL12P4, AC008155.1, RP11-352E6.2,
RPL5P20, MTND5P10, RP11-452G18.2, CTD-2194F4.2, AC006386.1, RPS4XP22, MTCO1P22, RPL12P12, RP11-157G21.2, RPL32P31, SNRPGP10, UBE2D3P1, RPL27AP5, PLBD2, LAMP1, EEF1A1P9, RPS11P5, RPS7P11, CXCL9, RP11-179H18.5, IGLC6, ANTKMT, HMGN2P31, ACTBP8, PPIAL4F,
AC091633.2, TPT1P9, IGLL3P, CALM1P1, NDUFAF4P1, SPECC1L-ADORA2A, RPL35P2, AC022210.2, MTND1P9, MTND2P31, EEF1A1P8, RPS27AP2, AC093698.1, EEF1A1P16, RPL12P37, EEF1A1P21, MRPL23, TMSB4XP4, RPL17P44, GDF15, AC005019.2, CTD-2515H24.1, MTND4P35, RP11-118H4.1, MTND1P22

Down-regulated or lower (250):
ACTL6A ACTR10 ACTR6 ADSS2 AGK AK6 AP5M1 ARHGAP19-SLIT1 ARL1 ARL6IP1 ARL6IP6 ARMC8 ASF1A ASH2L ATG4C ATP6V1B2 AURKA BAG2 BORA CALM2 CARMIL1 CASP3 CASP6 CCAR1 CCNA2
CCNB1 CCNB2 CCNC CCNE2 CCNH CCT2 CDC20 CDC6 CDCA2 CDCA4 CDCA8 CDK1 CENPK CENPL CHMP7 CIP2A CLSPN CMAS CRIM1 CSE1L CTR9 CUL1 CXCR4 DCPH1 DDX1
DDX5 DEPDC1 DEPDC1B DIMT1 DLGAP5 DSN1 EAF2 EED EGLN3 EIF4E ELOVL6 EMC2 EME1 ENOPH1 EPS8 EXO1 EXOSC10 EXOSC9 FAM111B FANCB FANCL FANCM FASTKD2 FEN1 FIRRM
GAPVD1 GET1 GINS1 GMNN GNG10 GNL3 GPR15 GSKIP GTF2H2C_2 HAT1 HAUS8 HEXD HEY1 HILPDA HJURP HMMR HOOK1 HSPA8 ID3 IDH1 IDH3A IDI1 IMPA1 INSIG2 INTS14
IQCB1 IVNS1ABP IWS1 JKAMP KIF20A KIF20B KIF2C KIFBP KNSTRN KPNA2 LAPTM4A LEO1 LMBRD1 LTV1 LYPLA1 MAD2L1 MAT2B MCM10 MELK METAP1 MIS18BP1 MORF4L2 MRE11 MRPL39 MSH2
MTERF3 MTF2 MTFMT MTFR2 MTX2 NCAPH NCK1 NDC80 NEK2 NEMF NEMP1 NFYB NIF3L1 NIPSNAP2 NOL11 NSUN2 NT5DC3 NUDCD1 NUP37 NUP54 NUP85 NUP88 OIP5 PARP2 PBK
PCGF6 PCNA PGM2 PGM3 PHIP PIAS1 PIMREG PIP4P2 PLAA PLK1 PLSCR1 PPIL4 PPME1 PPWD1 PRC1 PRMT3 PRPF4 PSMC6 PTCD3 PTPRC RAB33A RACGAP1 RAD18 RAD21 RAD51
RARS1 RARS2 RCHY1 RFC3 RFC4 RP11-1415C14.3 RTN4IP1 RUMY1 RUMY2 RUMY4 SASS6 SEC23B SEPTIN7 SFMBT1 SGO1 SGO2 SHCBP1 SHQ1 SKP2 SLBP SLC12A2 SLC25A12 SLC25A4 SLC38A1 SLC43A3
SLF1 SMC3 SNRNP40 SNX4 SPAG5 SPART SPC25 SPDL1 SPTSSB SQLE SSBP2 STAMBPL1 SUCLA2 SYBU SYPL1 TADA1 TAF9B TASP1 TEX10 TEX30 TFB1M TFCP2 TMEM237 TPD52 TRIP13
TRMT11 TRMT61B TTC14 TTC27 TTK U2SURP UBA3 UBE2C UHRF1 UMPS UPRT USP10 UTP18 UTP6 VRK1 VTA1 WDR12 WDR75 WDR76 XRCC4 ZC3HC1 ZDHHC13 ZFAND6 ZW10 ZWILCH

Gene list: Long-Tuc-Seq Robust Metabolically Labeled GSE149551 1
Study: GSE149551
